BRD-K95435023_PHA-665752_A549_24_h_0.04_um
Homo sapiens, Harmonizome dataset LINCS L1000 CMAP Signatures of Differentially Expressed Genes for Small Molecules

Set type: small molecule perturbation
Association: gene-small molecule associations by differential expression of gene following small molecule perturbation
Measurement: gene expression by L1000 assay

Increased expression (43):
1060P11.3, ADGRG1, ADGRG6, ANGPT1, ATP5PD, BEX3, BTBD3, CBR3, CCN2, CDK19, CEBPD, CES1, COL4A1, COL4A2, CRYAB, CYP1B1, DCN, DSP, ERBB2, FMO2, GADD45B, HOXA5, HPGD, IGFBP7, IGKV1-5,
KRT7, LPL, MAP7, MFAP3L, MYH10, NUPR1, PAPSS2, PHYH, PLCB4, RPL38, SCD, SERPINE1, SLC27A2, SPINK2, SULT1A1, TIMP3, TSPAN31, UGDH

Decreased expression (46):
ARL4C, CALML3, CCND1, CCND2, COL14A1, CTNNAL1, CXCL1, CXCL8, DUSP4, DUSP6, ELANE, EREG, ETV1, ETV5, GPER1, HAT1, HBB, HP, IL1R1, IL1R2, KHDRBS3, KLK10, KLK11, KLK7, LOC100505650,
LRIG1, LTF, MEIS2, MSLN, NOLC1, NT5E, ODC1, PDE4B, PHLDA1, PI3, PRSS3, RGS2, S100A9, SERPINB2, SLC2A5, SPRR1A, SPRR3, TCF4, TFF3, TFPI2, ZBTB18
